Organism: Homo sapiens
Source: Harmonizome dataset Carcinogenome Chemical Perturbation Carcinogenicity Signatures
Set type: small molecule perturbation
Association: gene-small molecule perturbation associations by differential expression of gene following small molecule perturbation
Measurement: gene expression by L1000 assay

Increased expression (29):
- AMDHD2 (amidohydrolase domain containing 2)
- UBQLN2 (ubiquilin 2)
- INPP4B (inositol polyphosphate-4-phosphatase type II B)
- PPARG (peroxisome proliferator activated receptor gamma)
- ABCC5 (ATP binding cassette subfamily C member 5)
- CYCS (cytochrome c, somatic)
- CXCL2 (C-X-C motif chemokine ligand 2)
- MAP7 (microtubule associated protein 7)
- CNPY3 (canopy FGF signaling regulator 3)
- FZD7 (frizzled class receptor 7)
- DNAJB2 (DnaJ heat shock protein family (Hsp40) member B2)
- ATP11B (ATPase phospholipid transporting 11B (putative))
- FSTL3 (follistatin like 3)
- SORBS3 (sorbin and SH3 domain containing 3)
- CYB561 (cytochrome b561)
- RFNG (RFNG O-fucosylpeptide 3-beta-N-acetylglucosaminyltransferase)
- SKIC2 (SKI2 subunit of superkiller complex)
- GPER1 (G protein-coupled estrogen receptor 1)
- TBXA2R (thromboxane A2 receptor)
- LAMTOR3 (late endosomal/lysosomal adaptor, MAPK and MTOR activator 3)
- CRK (CRK proto-oncogene, adaptor protein)
- NFATC4 (nuclear factor of activated T cells 4)
- TREM1 (triggering receptor expressed on myeloid cells 1)
- MEST (mesoderm specific transcript)
- AK8 (adenylate kinase 8)
- PSMB8 (proteasome 20S subunit beta 8)
- FASTKD5 (FASTK mitochondrial RNA regulator 5)
- FTCD (formimidoyltransferase cyclodeaminase)
- ATP5ME (ATP synthase membrane subunit e)

Decreased expression (40):
- RPIA (ribose 5-phosphate isomerase A)
- UGDH (UDP-glucose 6-dehydrogenase)
- CCDC86 (coiled-coil domain containing 86)
- LDHD (lactate dehydrogenase D)
- CHMP4B (charged multivesicular body protein 4B)
- CDC20 (cell division cycle 20)
- PYCR1 (pyrroline-5-carboxylate reductase 1)
- CCNB1 (cyclin B1)
- CNDP2 (carnosine dipeptidase 2)
- DHRS7 (dehydrogenase/reductase 7)
- PKIG (cAMP-dependent protein kinase inhibitor gamma)
- TLCD3A (TLC domain containing 3A)
- PGM1 (phosphoglucomutase 1)
- TCERG1 (transcription elongation regulator 1)
- ERC2 (ELKS/RAB6-interacting/CAST family member 2)
- ACAA1 (acetyl-CoA acyltransferase 1)
- CCNB2 (cyclin B2)
- AZGP1 (alpha-2-glycoprotein 1, zinc-binding)
- HLA-DMB (major histocompatibility complex, class II, DM beta)
- DERA (deoxyribose-phosphate aldolase)
- PDZRN4 (PDZ domain containing ring finger 4)
- HLA-DMA (major histocompatibility complex, class II, DM alpha)
- FAM169A (family with sequence similarity 169 member A)
- GDF15 (growth differentiation factor 15)
- GCLC (glutamate-cysteine ligase catalytic subunit)
- C4A (complement C4A (Chido/Rodgers blood group))
- PAGE4 (PAGE family member 4)
- USP39 (ubiquitin specific peptidase 39)
- FECH (ferrochelatase)
- B4GALNT1 (beta-1,4-N-acetyl-galactosaminyltransferase 1)
- RNF167 (ring finger protein 167)
- EMC9 (ER membrane protein complex subunit 9)
- TMC5 (transmembrane channel like 5)
- FIS1 (fission, mitochondrial 1)
- PADI2 (peptidyl arginine deiminase 2)
- VRK1 (VRK serine/threonine kinase 1)
- DCXR (dicarbonyl and L-xylulose reductase)
- MYL2 (myosin light chain 2)
- QTRT2 (queuine tRNA-ribosyltransferase accessory subunit 2)
- PRPF19 (pre-mRNA processing factor 19)

Gene set: CRCGN011_HEPG2_24H:M10
carbon-tetrachloride 4.93 um perturbation at 24 h in HEPG2 (Carcinogenome)
